# CPC004 MCF7 6H-alprenolol hydrochloride-10.0

Organism: Homo sapiens
Source: Enrichr library LINCS L1000 Chem Pert
Set type: genes differentially expressed after treatment with a drug or compound
Resource: https://clue.io/

Up-regulated or higher (35):
- AASS (aminoadipate-semialdehyde synthase)
- ABCC5 (ATP binding cassette subfamily C member 5)
- ADAM17 (ADAM metallopeptidase domain 17)
- AKIRIN2-AS1
- AKR1A1 (aldo-keto reductase family 1 member A1)
- ALG12 (ALG12 alpha-1,6-mannosyltransferase)
- ALPK1 (alpha kinase 1)
- ANXA11 (annexin A11)
- AQP7 (aquaporin 7)
- ATN1 (atrophin 1)
- CAPRIN1 (cell cycle associated protein 1)
- CCDC30 (coiled-coil domain containing 30)
- CDC42EP4 (CDC42 effector protein 4)
- CHP2 (calcineurin like EF-hand protein 2)
- COL4A3 (collagen type IV alpha 3 chain)
- COMMD8 (COMM domain containing 8)
- DBI (diazepam binding inhibitor, acyl-CoA binding protein)
- DUSP7 (dual specificity phosphatase 7)
- FOXC2 (forkhead box C2)
- FOXM1 (forkhead box M1)
- FSD1 (fibronectin type III and SPRY domain containing 1)
- GULP1 (GULP PTB domain containing engulfment adaptor 1)
- H2BC8 (H2B clustered histone 8)
- JMJD7 (jumonji domain containing 7)
- KIF18B (kinesin family member 18B)
- KRT4 (keratin 4)
- MVB12B (multivesicular body subunit 12B)
- PDE4DIP (phosphodiesterase 4D interacting protein)
- PRPF18 (pre-mRNA processing factor 18)
- RASL10A (RAS like family 10 member A)
- STK38 (serine/threonine kinase 38)
- TAPBPL (TAP binding protein like)
- THAP12 (THAP domain containing 12)
- TJAP1 (tight junction associated protein 1)
- ULK2 (unc-51 like autophagy activating kinase 2)

Down-regulated or lower (17):
- LHCGR (luteinizing hormone/choriogonadotropin receptor)
- HCG4B (HLA complex group 4B)
- CASP10 (caspase 10)
- NTRK2 (neurotrophic receptor tyrosine kinase 2)
- ZNF821 (zinc finger protein 821)
- OPLAH (5-oxoprolinase, ATP-hydrolysing)
- NCK2 (NCK adaptor protein 2)
- ZNF91 (zinc finger protein 91)
- FAM120A (family with sequence similarity 120 member A)
- FRS2 (fibroblast growth factor receptor substrate 2)
- ADRB2 (adrenoceptor beta 2)
- GAPDH (glyceraldehyde-3-phosphate dehydrogenase)
- B9D2 (B9 domain containing 2)
- ATP2B2 (ATPase plasma membrane Ca2+ transporting 2)
- IGFBP1 (insulin like growth factor binding protein 1)
- CD33 (CD33 molecule)
- PPP1R17 (protein phosphatase 1 regulatory subunit 17)
